Organism: Homo sapiens
Source: KnockTF
Method: differential expression after knockdown or knockout of a transcription factor or cofactor; direction is not given

Most changed genes, in the source's order (500):
SCN7A, DDAH1, SETD7, MAP2, IGFBP5, MMP1, TCP11L2, SFRP1, HEY1, POSTN, TMEM100, F3, TGFB3, GLDC, ARFGEF3, GJB2, ITGA11, SLFN5, TMCO1, NT5C1A, CHST2, CYP3A7, TP53INP1, CREB3L2, HPSE,
PLPP3, PLA2G4A, CAPN2, PDE8B, FGL2, PAPSS2, SI, RPL35, SLC44A2, SYNDIG1, PPARGC1A, HAND1, PHYHIPL, MPPED2, DBI, KIF1A, LRRTM2, HINT1, EFR3B, NUDT14, ZNF385D, RBM11, KCND2, CCDC80, WASF1,
MRAP2, ZNF701, PATJ, WDFY1, PIEZO2, FAM114A1, KBTBD8, CYRIA, E2F8, BOC, ACBD7, TC2N, BMAL2, SLC25A33, CREB3L1, DPP4, ISLR, SPARC, MAML3, H3C1, AJAP1, MFSD6, DPP3, ADAMTS1, CFAP20,
SERPINE2, CLDND1, CDH11, CHML, TPD52, F11R, ENPP1, FAM110B, CGNL1, DUSP3, PDE4C, NIBAN1, REEP1, PNMA8A, AMOT, FAM111B, FAXDC2, NLGN1, TTC39A, SLIT3, CORO1A, GOLM1, BAMBI, LHFPL6, OR2M5,
PREX2, SNX10, NYNRIN, A2M, FRAS1, PERP, IGFBP7, GOT1, GLCE, RPS15, GFRA1, LNX2, AFF3, RASEF, ZDHHC13, SLC25A51, SESN3, ODC1, UBE2D1, RHOBTB3, CALB1, LRRC49, ZNF525, ST8SIA1, DCN,
SLC7A1, COX7A2, ANGPTL2, PFDN4, RRM2, RNF152, SPDYE1, CDC6, SULF2, ALCAM, GCH1, PMAIP1, RTTN, AVPI1, GCA, EDIL3, KDELR3, SCD, CDS1, BUB1B, EOMES, ADAMTSL3, COLEC10, FBN1, SLC2A1,
DPY30, GMNN, NFIB, KLKB1, SLCO1C1, INHA, LAMC1, POPDC1, ABTB3, VIPR2, SLC23A2, GPN3, CCNE2, RAP2A, VANGL1, CDK1, ANOS1, IL1R1, PTGS2, MOV10, RETREG1, SMOC2, EPHB1, ARHGEF6, RPS10P7,
SLC29A1, HERC3, TEX30, RNFT2, H4C3, RASL11B, IFIT2, DMTN, MAL2, MMP23B, SLC25A19, PBK, TRAPPC2, TES, PLP2, SIPA1L2, CEP55, IQGAP2, RAB3B, MOXD1, SHTN1, PDE7A, BNIP3L, CDCA8, ERBB3,
FAT4, CRYL1, REPS2, SERPINB8, ZDHHC20, H2AC12, TUBA4A, ZNF423, JAG2, ZNF443, NDFIP2, SYPL1, NAV2, ABRACL, RTKN2, BAHCC1, KCTD12, SBDS, TXNDC12, FMNL2, SNTG1, SECTM1, LAMA4, SMU1, PRKAB2,
CARHSP1, TNC, STYK1, LLPH, ST6GALNAC3, LINC00265, TSPAN33, GALNT7, CYP3A4, PSMD5, LY6H, CLSPN, GOLGA8B, MRC2, CHRNB1, WDR47, ADD2, LAMP2, DCBLD2, MSC, KIF23, DSP, IGDCC4, CTSO, KCNK3,
MYL12A, ZNF436, ENTPD1, FRMD5, L3MBTL3, SEMA3D, GOLPH3L, CST4, PCLAF, DPP10, TAF13, KIF21A, KHK, ARG2, FZD3, MNS1, STK26, KLF10, CTNNB1, IFNL2, CMC2, TPMT, OR2AE1, POLR1E, NIPA1,
ZKSCAN1, CAMK2A, PRR16, NCKAP5, CYP4V2, YEATS4, EPHB3, TTN, CD9, GLRX, PLXDC2, TENM1, SPC24, SEC31B, GPAT3, KIF1B, EMC6, CHN2, ST3GAL1, PLXNC1, WDPCP, MAP2K1, GHR, SPOCK1, ELOVL2,
AKTIP, NR2C2AP, CHRM2, AGPAT3, SCAMP5, EPCAM, GFOD1, TPP1, ARFIP1, RAET1L, MYOF, SKA1, SLIT2, HOOK1, ACOX2, MC3R, TIPIN, ASF1A, PLAG1, MDK, ANXA3, TNFRSF12A, NAV3, SPIRE1, MOB3B,
INPP5F, CCNG1, PDGFRA, TOM1L1, CDC20, JPT1, STX7, DEPTOR, KRT18, MBNL3, NID1, USP53, POLR3H, ADCYAP1R1, NDRG3, STKLD1, ULBP1, PCMTD1, AGO4, FSTL5, SMARCD3, EFL1, GPR137B, TYRO3, SLC6A19,
C16orf89, LRP1, GPR19, CAB39L, SMIM14, YWHAH, RECK, B4GALT6, LINC00597, MR1, RBBP4, GPAM, JOSD1, NCAM1, GLS, HDIP1, IL6ST, SULT1C4, TMEM106B, HSPA12A, TMX1, PAQR3, CHPT1, CASP6, DNAJB4,
TRIM16, CREBL2, ALDH7A1, PNP, RAF1, ITGA2, FGD4, MYO6, FBXW2, ACTL8, WDR76, MAP2K6, ANK3, SNTB1, CCL8, TBX20, ADIPOR1, UBE2D4, CCDC169, BCAT2, RAD51, CD248, AGBL3, ACAA2, TRPA1,
SC5D, CCNB2, HIPK3, GPX3, PIPSL, NCEH1, CPED1, PPP1R1A, EIF2S2, CHST1, FFAR2, SCD5, BRMS1L, NEMF, TTLL7, TENT5C, C4orf33, H2AC16, FBXL20, ARK2N, ADGRG1, CENPK, EPHX1, ZBTB20, SLC7A5,
EDA2R, PSMG1, REXO1L1P, GPR160, CHMP1B, MTHFD2, CKAP2L, CLDN1, NEDD9, NACC1, SLC16A1, TIFA, PARD6B, SLC6A16, NOL10, TUBB7P, TRIM37, SFT2D2, HTATIP2, SLC31A1, LYSMD3, ANAPC11, HSPE1, SYNE2, KIAA0232,
PTGIS, PLCL1, MVB12B, OTUD6B, RHPN2, TRIB2, MRPL58, ADGRF5, CCDC77, ATP6V1D, SLC2A10, MYO1D, BPNT1, NCS1, CAMK2N1, CDA, PDZK1, SPAG8, KRTAP4-7, AGAP11, BARD1, TMEM255A, FAM91A1, DDI2, ANLN,
NDC80, MDFIC, IFIT1, ATP10D, TMEM130, SPATA25, SMAD5, ATAD2, H3C3, STAM2, H2AC4, NFASC, MMP8, NECAP1, CHST11, UBXN8, KCTD5, DNAH14, DERA, C1orf50, RASL11A, NEU1, GAS2L3, FANCF, IFI44L

Perturbed factor: ZNF665 (DataSet_01_129)
